Organism: Homo sapiens
Source: Enrichr library LINCS L1000 Chem Pert
Set type: genes differentially expressed after treatment with a drug or compound
Resource: https://clue.io/

Up-regulated or higher (90):
ABHD2, ACSBG1, ADAP2, ADCK2, ADH5, ADRB3, ALPG, AMACR, AMDHD2, APEH, APOB, ARHGAP25, ARID5B, ARRB2, ASMT, ASPN, ATF4, ATG9A, ATP11A, ATP2A3, ATP5F1D, ATP6V1C1, B3GALT1, BARX1, BCL6,
BHLHE40, BLK, BOP1, BORCS6, C6orf62, CACNA1G, CACNG4, CACNG5, CAMK1G, CARMIL1, CBX3, CCL18, CCR9, CD93, CDT1, CENPS, CERS4, CHD1L, CHRNG, CIB2, CLDN7, COL8A1, COPS3, CORO1A, CREB3L1,
CRELD2, CRHR1, CSTF2, DCTN5, DDX27, DHRS2, DIMT1, DLEC1, DNAH17, EHMT1, EMC7, EPB41L3, FDFT1, GNAS, GUCY1B1, HADHB, HCG4, HLF, HLTF, HSD17B11, IFNA2, JPT2, LSM14A, NMT1, PAX8,
PGRMC1, PHKB, PRKAR1A, RAC2, RAD51C, RAP1GAP, SH3BP5, SLC35A1, SMC1A, SMIM8, SYK, TMEM230, URI1, VAV3, WDR26

Down-regulated or lower (98):
- ACAA1 (acetyl-CoA acyltransferase 1)
- ACO2 (aconitase 2)
- ACTL7A (actin like 7A)
- AGRN (agrin)
- AKTIP (AKT interacting protein)
- ANGEL2 (angel homolog 2)
- ANKRD12 (ankyrin repeat domain 12)
- APOA1 (apolipoprotein A1)
- ARF6 (ARF GTPase 6)
- ARSD (arylsulfatase D)
- ASS1 (argininosuccinate synthase 1)
- B4GALT7 (beta-1,4-galactosyltransferase 7)
- BEX4 (brain expressed X-linked 4)
- BICD2 (BICD cargo adaptor 2)
- BPESC1 (blepharophimosis, epicanthus inversus and ptosis candidate 1)
- CAD (carbamoyl-phosphate synthetase 2, aspartate transcarbamylase, and dihydroorotase)
- CCDC144A (coiled-coil domain containing 144A)
- CD320 (CD320 molecule)
- CD36 (CD36 molecule (CD36 blood group))
- CDC45 (cell division cycle 45)
- CELSR3 (cadherin EGF LAG seven-pass G-type receptor 3)
- CLEC7A (C-type lectin domain containing 7A)
- CPOX (coproporphyrinogen oxidase)
- CTSE (cathepsin E)
- CTTN (cortactin)
- CXCR4 (C-X-C motif chemokine receptor 4)
- CYP2E1 (cytochrome P450 family 2 subfamily E member 1)
- DBH (dopamine beta-hydroxylase)
- DBI (diazepam binding inhibitor, acyl-CoA binding protein)
- DICER1 (dicer 1, ribonuclease III)
- DOCK10 (dedicator of cytokinesis 10)
- DOCK9 (dedicator of cytokinesis 9)
- ECPAS (Ecm29 proteasome adaptor and scaffold)
- EDA2R (ectodysplasin A2 receptor)
- EFHD1 (EF-hand domain family member D1)
- EIF5A (eukaryotic translation initiation factor 5A)
- ENOPH1 (enolase-phosphatase 1)
- FOXM1 (forkhead box M1)
- HNRNPA3 (heterogeneous nuclear ribonucleoprotein A3)
- ICAM3 (intercellular adhesion molecule 3)
- ID3 (inhibitor of DNA binding 3)
- ID4 (inhibitor of DNA binding 4)
- IFT122 (intraflagellar transport 122)
- IGHM (immunoglobulin heavy constant mu)
- IL16 (interleukin 16)
- ITGB3 (integrin subunit beta 3)
- ITPR1 (inositol 1,4,5-trisphosphate receptor type 1)
- JUN (Jun proto-oncogene, AP-1 transcription factor subunit)
- KATNA1 (katanin catalytic subunit A1)
- KCND2 (potassium voltage-gated channel subfamily D member 2)
- KIAA0319L (KIAA0319 like)
- KRT18 (keratin 18)
- LGR5 (leucine rich repeat containing G protein-coupled receptor 5)
- LHFPL6 (LHFPL tetraspan subfamily member 6)
- LILRB3 (leukocyte immunoglobulin like receptor B3)
- LRP3 (LDL receptor related protein 3)
- LTBP3 (latent transforming growth factor beta binding protein 3)
- MACF1 (microtubule actin crosslinking factor 1)
- MLLT10 (MLLT10 histone lysine methyltransferase DOT1L cofactor)
- MRPL15 (mitochondrial ribosomal protein L15)
- MSH6 (mutS homolog 6)
- MUSK (muscle associated receptor tyrosine kinase)
- NABP2 (nucleic acid binding protein 2)
- NALF2 (NALCN channel auxiliary factor 2)
- NPEPL1 (aminopeptidase like 1)
- NSDHL (NAD(P) dependent 3-beta-hydroxysteroid dehydrogenase NSDHL)
- NUBP2 (NUBP iron-sulfur cluster assembly factor 2, cytosolic)
- PARM1 (prostate androgen-regulated mucin-like protein 1)
- PBX1 (PBX homeobox 1)
- PDK3 (pyruvate dehydrogenase kinase 3)
- PHKA1 (phosphorylase kinase regulatory subunit alpha 1)
- PIP4K2A (phosphatidylinositol-5-phosphate 4-kinase type 2 alpha)
- PKLR (pyruvate kinase L/R)
- PMEPA1 (prostate transmembrane protein, androgen induced 1)
- PMS2P5 (PMS1 homolog 2, mismatch repair system component pseudogene 5)
- PPFIBP2 (PPFIB scaffold protein 2)
- PPIA (peptidylprolyl isomerase A)
- PPP1R14B (protein phosphatase 1 regulatory inhibitor subunit 14B)
- PRPF18 (pre-mRNA processing factor 18)
- RAB11FIP2 (RAB11 family interacting protein 2)
- RADX (RPA1 related single stranded DNA binding protein, X-linked)
- RBFOX1 (RNA binding fox-1 homolog 1)
- REEP4 (receptor accessory protein 4)
- RPA1 (replication protein A1)
- RPAP1 (RNA polymerase II associated protein 1)
- RPL18 (ribosomal protein L18)
- RREB1 (ras responsive element binding protein 1)
- SCP2 (sterol carrier protein 2)
- SOX11 (SRY-box transcription factor 11)
- TAFAZZIN (tafazzin, phospholipid-lysophospholipid transacylase)
- TAPBPL (TAP binding protein like)
- TCP11L1 (t-complex 11 like 1)
- TDRD3 (tudor domain containing 3)
- THAP12 (THAP domain containing 12)
- WNT7A (Wnt family member 7A)
- WSB2 (WD repeat and SOCS box containing 2)
- XK (X-linked Kx blood group antigen, Kell and VPS13A binding protein)
- ZNF10 (zinc finger protein 10)

Set: CPC006 CL34 6H-bx-795-10.0
